Organism: Homo sapiens
Source: Harmonizome dataset LINCS L1000 CMAP Signatures of Differentially Expressed Genes for Small Molecules
Set type: small molecule perturbation
Association: gene-small molecule associations by differential expression of gene following small molecule perturbation
Measurement: gene expression by L1000 assay

Increased expression (120):
- 1060P11.3
- AFF1 (ALF transcription elongation factor 1)
- APMAP (adipocyte plasma membrane associated protein)
- ATP1B1 (ATPase Na+/K+ transporting subunit beta 1)
- AURKA (aurora kinase A)
- AUTS2 (activator of transcription and developmental regulator AUTS2)
- B3GNT1
- BAG3 (BAG cochaperone 3)
- BMI1 (BMI1 proto-oncogene, polycomb ring finger)
- C1QB (complement C1q B chain)
- CA11 (carbonic anhydrase 11 (inactive))
- CALCOCO2 (calcium binding and coiled-coil domain 2)
- CALU (calumenin)
- CASK (calcium/calmodulin dependent serine protein kinase)
- CCDC28A (coiled-coil domain containing 28A)
- CCL20 (C-C motif chemokine ligand 20)
- CDK19 (cyclin dependent kinase 19)
- CHI3L1 (chitinase 3 like 1)
- CITED2 (Cbp/p300 interacting transactivator with ED-rich tail 2)
- COL1A2 (collagen type I alpha 2 chain)
- COL2A1 (collagen type II alpha 1 chain)
- COL3A1 (collagen type III alpha 1 chain)
- CPD (carboxypeptidase D)
- CPE (carboxypeptidase E)
- CPVL (carboxypeptidase vitellogenic like)
- CREB3L2 (cAMP responsive element binding protein 3 like 2)
- CRYAB (crystallin alpha B)
- CXCL10 (C-X-C motif chemokine ligand 10)
- CXCL9 (C-X-C motif chemokine ligand 9)
- DEPTOR (DEP domain containing MTOR interacting protein)
- DKK1 (dickkopf Wnt signaling pathway inhibitor 1)
- DNAJB1 (DnaJ heat shock protein family (Hsp40) member B1)
- DNAJB9 (DnaJ heat shock protein family (Hsp40) member B9)
- DPT (dermatopontin)
- ENO2 (enolase 2)
- ENPP2 (ectonucleotide pyrophosphatase/phosphodiesterase 2)
- ENPP4 (ectonucleotide pyrophosphatase/phosphodiesterase 4)
- FAM117A (family with sequence similarity 117 member A)
- FHL1 (four and a half LIM domains 1)
- FMOD (fibromodulin)
- FXR1 (FMR1 autosomal homolog 1)
- GDPD5 (glycerophosphodiester phosphodiesterase domain containing 5)
- GLUL (glutamate-ammonia ligase)
- GPC3 (glypican 3)
- GPNMB (glycoprotein nmb)
- GPR88 (G protein-coupled receptor 88)
- GSTA1 (glutathione S-transferase alpha 1)
- HLA-DMB (major histocompatibility complex, class II, DM beta)
- HP (haptoglobin)
- HS2ST1 (heparan sulfate 2-O-sulfotransferase 1)
- HSPA1A (heat shock protein family A (Hsp70) member 1A)
- HSPA4L (heat shock protein family A (Hsp70) member 4 like)
- HSPA6 (heat shock protein family A (Hsp70) member 6)
- HSPA8 (heat shock protein family A (Hsp70) member 8)
- HSPD1 (heat shock protein family D (Hsp60) member 1)
- HSPE1 (heat shock protein family E (Hsp10) member 1)
- HSPH1 (heat shock protein family H (Hsp110) member 1)
- IDO1 (indoleamine 2,3-dioxygenase 1)
- IRX5 (iroquois homeobox 5)
- JMJD6 (jumonji domain containing 6, arginine demethylase and lysine hydroxylase)
- KLHDC10 (kelch domain containing 10)
- LOX (lysyl oxidase)
- MAOA (monoamine oxidase A)
- MEF2C (myocyte enhancer factor 2C)
- MFAP3L (microfibril associated protein 3 like)
- MFAP5 (microfibril associated protein 5)
- MOXD1 (monooxygenase DBH like 1)
- MSMB (microseminoprotein beta)
- MXRA7 (matrix remodeling associated 7)
- NFE2L1 (NFE2 like bZIP transcription factor 1)
- NPTX2 (neuronal pentraxin 2)
- NRN1 (neuritin 1)
- NUCB2 (nucleobindin 2)
- NUSAP1 (nucleolar and spindle associated protein 1)
- P4HA1 (prolyl 4-hydroxylase subunit alpha 1)
- P4HA2 (prolyl 4-hydroxylase subunit alpha 2)
- PCDH9 (protocadherin 9)
- PJA2 (praja ring finger ubiquitin ligase 2)
- PLIN2 (perilipin 2)
- PLK1 (polo like kinase 1)
- PLOD2 (procollagen-lysine,2-oxoglutarate 5-dioxygenase 2)
- PRKCB (protein kinase C beta)
- PRUNE2 (prune homolog 2 with BCH domain)
- PTN (pleiotrophin)
- PTPRC (protein tyrosine phosphatase receptor type C)
- QPRT (quinolinate phosphoribosyltransferase)
- RAB11FIP2 (RAB11 family interacting protein 2)
- RAPGEF2 (Rap guanine nucleotide exchange factor 2)
- RASGRP1 (RAS guanyl releasing protein 1)
- REEP1 (receptor accessory protein 1)
- RETREG1 (reticulophagy regulator 1)
- RGS2 (regulator of G protein signaling 2)
- RNASE6 (ribonuclease A family member 6)
- SAT1 (spermidine/spermine N1-acetyltransferase 1)
- SCARB2 (scavenger receptor class B member 2)
- SCGB2A1 (secretoglobin family 2A member 1)
- SELENOP (selenoprotein P)
- SERPINA3 (serpin family A member 3)
- SERPINA5 (serpin family A member 5)
- SERPINI1 (serpin family I member 1)
- SGK1 (serum/glucocorticoid regulated kinase 1)
- SLC39A6 (solute carrier family 39 member 6)
- SPATS2 (spermatogenesis associated serine rich 2)
- SPRY1 (sprouty RTK signaling antagonist 1)
- SRGN (serglycin)
- STC2 (stanniocalcin 2)
- TIMP3 (TIMP metallopeptidase inhibitor 3)
- TOB1 (transducer of ERBB2, 1)
- TOP2A (DNA topoisomerase II alpha)
- TSC22D3 (TSC22 domain family member 3)
- TSKU (tsukushi, small leucine rich proteoglycan)
- TSPAN13 (tetraspanin 13)
- TWF1 (twinfilin actin binding protein 1)
- TXNIP (thioredoxin interacting protein)
- UBE2C (ubiquitin conjugating enzyme E2 C)
- UBXN7 (UBX domain protein 7)
- UPK1B (uroplakin 1B)
- VAV3 (vav guanine nucleotide exchange factor 3)
- WASL (WASP like actin nucleation promoting factor)
- ZMAT3 (zinc finger matrin-type 3)

Decreased expression (118):
- ABCC3 (ATP binding cassette subfamily C member 3)
- ABLIM1 (actin binding LIM protein 1)
- ACD (ACD shelterin complex subunit and telomerase recruitment factor)
- ALDH1A3 (aldehyde dehydrogenase 1 family member A3)
- AMIGO2 (adhesion molecule with Ig like domain 2)
- ANXA3 (annexin A3)
- AREG (amphiregulin)
- ATF3 (activating transcription factor 3)
- BRCA1 (BRCA1 DNA repair associated)
- BST2 (bone marrow stromal cell antigen 2)
- BTG2 (BTG anti-proliferation factor 2)
- CALML5 (calmodulin like 5)
- CBR3 (carbonyl reductase 3)
- CD24 (CD24 molecule)
- CD9 (CD9 molecule)
- CDC25A (cell division cycle 25A)
- CDC45 (cell division cycle 45)
- CDK4 (cyclin dependent kinase 4)
- CEACAM6 (CEA cell adhesion molecule 6)
- CHGB (chromogranin B)
- COL10A1 (collagen type X alpha 1 chain)
- CSTA (cystatin A)
- DHFR (dihydrofolate reductase)
- DMAC2L (distal membrane arm assembly component 2 like)
- EIF5 (eukaryotic translation initiation factor 5)
- EIF5A (eukaryotic translation initiation factor 5A)
- EMP1 (epithelial membrane protein 1)
- EREG (epiregulin)
- F2RL1 (F2R like trypsin receptor 1)
- F3 (coagulation factor III, tissue factor)
- FABP4 (fatty acid binding protein 4)
- FABP5 (fatty acid binding protein 5)
- FHL2 (four and a half LIM domains 2)
- FOSL1 (FOS like 1, AP-1 transcription factor subunit)
- G0S2 (G0/G1 switch 2)
- GADD45A (growth arrest and DNA damage inducible alpha)
- GALE (UDP-galactose-4-epimerase)
- GFOD1 (Gfo/Idh/MocA-like oxidoreductase domain containing 1)
- GGCT (gamma-glutamylcyclotransferase)
- GNAS (GNAS complex locus)
- GOLGA8A (golgin A8 family member A)
- GPX2 (glutathione peroxidase 2)
- GREM1 (gremlin 1, DAN family BMP antagonist)
- HMOX1 (heme oxygenase 1)
- HOPX (HOP homeobox)
- ID1 (inhibitor of DNA binding 1)
- IER2 (immediate early response 2)
- IER3 (immediate early response 3)
- IFI27 (interferon alpha inducible protein 27)
- IFRD2 (interferon related developmental regulator 2)
- IGFBP5 (insulin like growth factor binding protein 5)
- INA (internexin neuronal intermediate filament protein alpha)
- INAVA (innate immunity activator)
- INHBA (inhibin subunit beta A)
- ITGB5 (integrin subunit beta 5)
- JAG1 (jagged canonical Notch ligand 1)
- JPT1 (Jupiter microtubule associated homolog 1)
- JUN (Jun proto-oncogene, AP-1 transcription factor subunit)
- JUNB (JunB proto-oncogene, AP-1 transcription factor subunit)
- L1CAM (L1 cell adhesion molecule)
- LHFPL6 (LHFPL tetraspan subfamily member 6)
- LIF (LIF interleukin 6 family cytokine)
- LIMCH1 (LIM and calponin homology domains 1)
- LMCD1 (LIM and cysteine rich domains 1)
- LSR (lipolysis stimulated lipoprotein receptor)
- MAPK13 (mitogen-activated protein kinase 13)
- MARCKSL1 (MARCKS like 1)
- MCM3 (minichromosome maintenance complex component 3)
- MMP11 (matrix metallopeptidase 11)
- MMP3 (matrix metallopeptidase 3)
- MPHOSPH6 (M-phase phosphoprotein 6)
- MUC1 (mucin 1, cell surface associated)
- NBEAL2 (neurobeachin like 2)
- NFIB (nuclear factor I B)
- NID1 (nidogen 1)
- NQO1 (NAD(P)H quinone dehydrogenase 1)
- NR2F1 (nuclear receptor subfamily 2 group F member 1)
- NR2F6 (nuclear receptor subfamily 2 group F member 6)
- NRIP1 (nuclear receptor interacting protein 1)
- PAQR4 (progestin and adipoQ receptor family member 4)
- PCNA (proliferating cell nuclear antigen)
- PDGFRA (platelet derived growth factor receptor alpha)
- PHLDA1 (pleckstrin homology like domain family A member 1)
- PHLDA2 (pleckstrin homology like domain family A member 2)
- PLAT (plasminogen activator, tissue type)
- PLAU (plasminogen activator, urokinase)
- PLCB3 (phospholipase C beta 3)
- PLEKHJ1 (pleckstrin homology domain containing J1)
- PLGRKT (plasminogen receptor with a C-terminal lysine)
- PNP (purine nucleoside phosphorylase)
- PRIM1 (DNA primase subunit 1)
- PRKCD (protein kinase C delta)
- RAD51 (RAD51 recombinase)
- RANBP1 (RAN binding protein 1)
- RBPMS (RNA binding protein, mRNA processing factor)
- RIN2 (Ras and Rab interactor 2)
- RRAS2 (RAS related 2)
- SERPINB5 (serpin family B member 5)
- SERPINB6 (serpin family B member 6)
- SERPINE1 (serpin family E member 1)
- SERPINE2 (serpin family E member 2)
- SFN (stratifin)
- SLC37A4 (solute carrier family 37 member 4)
- SLC39A4 (solute carrier family 39 member 4)
- SLC75A1 (solute carrier family 75 member 1)
- SPRED2 (sprouty related EVH1 domain containing 2)
- TAX1BP3 (Tax1 binding protein 3)
- TFPI2 (tissue factor pathway inhibitor 2)
- THBS1 (thrombospondin 1)
- TKTL1 (transketolase like 1)
- TM4SF1 (transmembrane 4 L six family member 1)
- TMOD1 (tropomodulin 1)
- TP53I3 (tumor protein p53 inducible protein 3)
- TPM1 (tropomyosin 1)
- UPP1 (uridine phosphorylase 1)
- VCAN (versican)
- VSNL1 (visinin like 1)
- WNT5A (Wnt family member 5A)

Set: BRD-A19500257_geldanamycin_BT20_24_h_1.11_um
